Organism: Homo sapiens
Source: CM4AI KOLF21J CRISPRi Gene Perturbation Atlas, Harmonizome

Up-regulated genes (238):
CNTN2, HLA-DPA1, LOC102723564, CTSH, RFPL3, CFP, DCAF12L1, CATSPERD, PBOV1, RGL4, NPIPB2, SERPINB8, LMBR1L, TTC16, GPD1, ERMAP, GOLGA6C, ERICH6B, UNC93A, C6orf163, FGF20, OR1L6, TACR2, SLC28A1, DNAH11,
SHPRH, CX3CR1, ZFP57, EPHB3, PENK, MBD3L3, DRC1, TDRD6, CITED1, RIIAD1, DEFB134, TRIM27, TRPV5, SEPSECS, SDR16C5, KMO, SNX24, ANAPC1, FBXW4, CCDC110, LTB, HTD2, PRB2, TARP, SPI1,
INCA1, CCDC194, ICAM4, CCDC22, CER1, HRH4, FERRY3, AADACL3, PAX6, TMEM150B, GNGT2, P3H2, COPB1, ADPRM, BRD3, BEST2, HBB, HNRNPU, CATSPERH, FOXA1, GCKR, ZPBP, CCDC13, CEACAM20, TMPRSS3,
AMER2, MEFV, TBX15, LAPTM5, TMEM88, ABCB11, PHOSPHO2-KLHL23, DPF3, FAM221B, TRIM17, OR2L2, PCDHGA3, CAPS, SAMD10, PLCL1, DHDH, CPLANE1, PRSS51, ANKRD62, PATE1, SFN, TNFRSF17, DSCC1, KIF4A, DPYD,
GPATCH11, ICAM2, PCP4L1, IL1R1, CRYGN, HJV, CTXN2, TBC1D28, FNDC8, CABCOCO1, DHH, C2CD4A, ZNF280D, KCTD4, LHX2, MAP1LC3C, C2orf80, CTSO, TSPYL5, SULT1C2, RNF17, RNF7, COPS3, RGPD4, CLCN1,
ITPKA, C6orf58, LRRC36, NLRP7, SLC16A13, NDUFV3, PCDHGA11, DEFB131B, SHE, PDE1B, CA9, FOSB, TADA2B, NKX6-2, GRP, TMEM204, LAMA4, FAM151A, TOP2A, OR9H1, KCNK7, DENND2D, ARSH, LOC124900192, LY6G6D,
TMEM207, CNTNAP3C, ASCL5, FFAR4, MXRA8, CLRN1, GABRA4, TULP2, ART4, FGL2, SP100, PDE1A, CCDC154, KIF12, ASB12, EPHA3, DNAI7, ATP2B3, DUSP29, PDGFA, AGXT2, ZNF546, IL6, SLC26A4, SYTL4,
PCDHGC4, CDH2, RAX, NEURL2, KRT17, OPTC, BAHCC1, LYG2, PLS3, LCAT, UTS2R, TMCC1, ERFE, DNAH10, SP6, MCOLN2, SMG1, PCDHB10, P2RY13, SLC1A3, CSMD3, GJA4, CYP27A1, COLEC10, OR52K1,
CNTNAP4, CCL25, SPRN, LPO, KCND1, GABRQ, MAP3K19, SULT1A2, NPAS4, PCSK4, GRIA2, SEMG1, AHSG, ULBP3, IGFBP5, PRAP1, GPR34, SPINK13, SHISA8, KLHL13, ASB14, ARHGAP40, OR10A4, ZNF319, CLEC4D,
PPP1R3F, PRDM1, BRF2, CYP7B1, GRK7, LMNTD1, LHFPL1, SDSL, NFKB2, ACTG1, ADGRE5, RNF222, EPHA5

Silenced gene: USP19
